Organism: Homo sapiens
Source: Enrichr library LINCS L1000 Chem Pert
Set type: genes differentially expressed after treatment with a drug or compound
Resource: https://clue.io/

Up-regulated or higher (99):
- GNG5 (G protein subunit gamma 5)
- TM4SF1 (transmembrane 4 L six family member 1)
- ATP6V0A2 (ATPase H+ transporting V0 subunit a2)
- DR1 (down-regulator of transcription 1)
- ATP6V0E1 (ATPase H+ transporting V0 subunit e1)
- BMP15 (bone morphogenetic protein 15)
- CADM4 (cell adhesion molecule 4)
- FRS2 (fibroblast growth factor receptor substrate 2)
- LSM14A (LSM14A mRNA processing body assembly factor)
- CDV3 (CDV3 homolog)
- TTC23 (tetratricopeptide repeat domain 23)
- H2AX (H2A.X variant histone)
- CAPRIN1 (cell cycle associated protein 1)
- PIP (prolactin induced protein)
- ATXN1 (ataxin 1)
- ATXN2L (ataxin 2 like)
- DCTD (dCMP deaminase)
- DUSP22 (dual specificity phosphatase 22)
- RASA1 (RAS p21 protein activator 1)
- ADD3 (adducin 3)
- NFIB (nuclear factor I B)
- ATP6V0A1 (ATPase H+ transporting V0 subunit a1)
- GFAP (glial fibrillary acidic protein)
- CRYZ (crystallin zeta)
- CTBP2 (C-terminal binding protein 2)
- PLS1 (plastin 1)
- EIF3A (eukaryotic translation initiation factor 3 subunit A)
- MT1G (metallothionein 1G)
- ITIH3 (inter-alpha-trypsin inhibitor heavy chain 3)
- ABCA6 (ATP binding cassette subfamily A member 6)
- HAVCR1 (hepatitis A virus cellular receptor 1)
- DUSP26 (dual specificity phosphatase 26)
- PRR14 (proline rich 14)
- MLLT11 (MLLT11 transcription factor 7 cofactor)
- MACROH2A1 (macroH2A.1 histone)
- GSTM1 (glutathione S-transferase mu 1)
- COPZ2 (coat protein complex I subunit zeta 2)
- USP14 (ubiquitin specific peptidase 14)
- PTPRO (protein tyrosine phosphatase receptor type O)
- CASKIN2 (CASK interacting protein 2)
- AP1S1 (adaptor related protein complex 1 subunit sigma 1)
- DYNC1LI2 (dynein cytoplasmic 1 light intermediate chain 2)
- DPT (dermatopontin)
- ELP4 (elongator acetyltransferase complex subunit 4)
- NPTN (neuroplastin)
- IMPG1 (interphotoreceptor matrix proteoglycan 1)
- IL16 (interleukin 16)
- ARHGAP19 (Rho GTPase activating protein 19)
- LMO4 (LIM domain only 4)
- COPS7B (COP9 signalosome subunit 7B)
- ADAR (adenosine deaminase RNA specific)
- ACTB (actin beta)
- HIC2 (HIC ZBTB transcriptional repressor 2)
- NR0B1 (nuclear receptor subfamily 0 group B member 1)
- NPRL3 (NPR3 like, GATOR1 complex subunit)
- CHN2 (chimerin 2)
- NR0B2 (nuclear receptor subfamily 0 group B member 2)
- XK (X-linked Kx blood group antigen, Kell and VPS13A binding protein)
- NTRK2 (neurotrophic receptor tyrosine kinase 2)
- CPD (carboxypeptidase D)
- DDX31 (DEAD-box helicase 31)
- ACTL7A (actin like 7A)
- DYRK1B (dual specificity tyrosine phosphorylation regulated kinase 1B)
- GYG2 (glycogenin 2)
- CCNA2 (cyclin A2)
- APIP (APAF1 interacting protein)
- PIP4K2A (phosphatidylinositol-5-phosphate 4-kinase type 2 alpha)
- CCND2 (cyclin D2)
- COPS8 (COP9 signalosome subunit 8)
- GSAP (gamma-secretase activating protein)
- CDKN2A (cyclin dependent kinase inhibitor 2A)
- CDO1 (cysteine dioxygenase type 1)
- ALDH9A1 (aldehyde dehydrogenase 9 family member A1)
- PRPSAP2 (phosphoribosyl pyrophosphate synthetase associated protein 2)
- ASCL1 (achaete-scute family bHLH transcription factor 1)
- TCP11L1 (t-complex 11 like 1)
- TDRD3 (tudor domain containing 3)
- DTNA (dystrobrevin alpha)
- SIGLEC8 (sialic acid binding Ig like lectin 8)
- ESR1 (estrogen receptor 1)
- ATF2 (activating transcription factor 2)
- GHR (growth hormone receptor)
- MAP3K11 (mitogen-activated protein kinase kinase kinase 11)
- SPICE1 (spindle and centriole associated protein 1)
- BRD3OS (BRD3 opposite strand)
- GNAT1 (G protein subunit alpha transducin 1)
- CALCRL (calcitonin receptor like receptor)
- IDH3B (isocitrate dehydrogenase (NAD(+)) 3 non-catalytic subunit beta)
- ADA (adenosine deaminase)
- CCDC144A (coiled-coil domain containing 144A)
- CARD10 (caspase recruitment domain family member 10)
- CTAGE11P (CTAGE family member 11, pseudogene)
- CACYBP (calcyclin binding protein)
- PATJ (PATJ crumbs cell polarity complex component)
- HOMER2 (homer scaffold protein 2)
- KNL1 (kinetochore scaffold 1)
- SNHG20 (small nucleolar RNA host gene 20)
- ADARB1 (adenosine deaminase RNA specific B1)
- ADH5 (alcohol dehydrogenase 5 (class III), chi polypeptide)

Down-regulated or lower (92):
AASDHPPT, ACTR5, ADCY1, ADGRE3, ADISSP, AGER, ALDH4A1, AMH, ANKRD36BP2, ANXA3, ANXA5, APC2, APOC4, ARRB2, ASB1, ASGR1, ASGR2, ASH1L, ATAD3A, ATP2B2, ATP6V0A2, ATP6V1D, ATRX, BAHD1, BLCAP,
BRCA2, CAPRIN2, CASKIN2, CCDC85B, CDC123, CDC14A, CDHR5, CEP135, CES3, CHRNG, CISD1, CLASP2, CLCA1, CNOT4, CNTLN, COA1, COASY, CSF2RA, CSNK1D, CSPG5, CYP2D6, DDOST, DEGS1, DHX34, DNAJC4,
DOT1L, DUSP3, DUSP4, EEF1G, ELP1, ERG, FBXO28, FOLH1, GAA, GFI1B, GHITM, GLOD4, GNAS, GUCY1A2, H2BC5, HMBS, HROB, HSPA1A, KHDC4, KIFBP, LAGE3, LSR, MYL9, NOP14-AS1, NT5DC2,
NUP93, OPLAH, OXCT1, PSME2, PUM2, RAB27A, RLBP1, RPN1, RPS6, SATB1, STAT5B, TFDP1, TGFBR2, TRIB1, TUBB6, TXNL4B, UFM1

Set: CPC013 MCF7 24H-BRD-K11663430-10.0
